Set: Torkinib_NCI-H460
Species: Homo sapiens
Database: Harmonizome dataset Tahoe Therapeutics Tahoe 100M Perturbation Atlas
Description: Torkinib perturbation in NCI-H460 cell line (Tahoe Therapeutics)
Set type: drug perturbation
Association: gene-drug perturbation associations by differential expression of gene following drug perturbation
Measurement: gene expression by RNA-seq

Increased expression (100):
- SPTBN1 (spectrin beta, non-erythrocytic 1)
- HSP90B1 (heat shock protein 90 beta family member 1)
- MYOF (myoferlin)
- BZW1 (basic leucine zipper and W2 domains 1)
- CDH11 (cadherin 11)
- HSP90AB1 (heat shock protein 90 alpha family class B member 1)
- HSP90AA1 (heat shock protein 90 alpha family class A member 1)
- LDHA (lactate dehydrogenase A)
- RGS2 (regulator of G protein signaling 2)
- NPM1 (nucleophosmin 1)
- CXCL8 (C-X-C motif chemokine ligand 8)
- NAMPT (nicotinamide phosphoribosyltransferase)
- TM4SF1 (transmembrane 4 L six family member 1)
- ENO1 (enolase 1)
- PGK1 (phosphoglycerate kinase 1)
- HSPD1 (heat shock protein family D (Hsp60) member 1)
- ASPH (aspartate beta-hydroxylase)
- DYNC1H1 (dynein cytoplasmic 1 heavy chain 1)
- PM20D1 (peptidase M20 domain containing 1)
- SH3KBP1 (SH3 domain containing kinase binding protein 1)
- RPS12 (ribosomal protein S12)
- COL8A1 (collagen type VIII alpha 1 chain)
- IFIT3 (interferon induced protein with tetratricopeptide repeats 3)
- HSPA5 (heat shock protein family A (Hsp70) member 5)
- RPLP0 (ribosomal protein lateral stalk subunit P0)
- NFE2L2 (NFE2 like bZIP transcription factor 2)
- RAB3B (RAB3B, member RAS oncogene family)
- EZR (ezrin)
- HSPA8 (heat shock protein family A (Hsp70) member 8)
- RPL12 (ribosomal protein L12)
- STC1 (stanniocalcin 1)
- PJA2 (praja ring finger ubiquitin ligase 2)
- GRAMD1B (GRAM domain containing 1B)
- NAP1L1 (nucleosome assembly protein 1 like 1)
- RACK1 (receptor for activated C kinase 1)
- CYP1B1 (cytochrome P450 family 1 subfamily B member 1)
- KYNU (kynureninase)
- TPT1 (tumor protein, translationally-controlled 1)
- EIF1 (eukaryotic translation initiation factor 1)
- GDA (guanine deaminase)
- RPS3 (ribosomal protein S3)
- TXNRD1 (thioredoxin reductase 1)
- ERRFI1 (ERBB receptor feedback inhibitor 1)
- TGFBR1 (transforming growth factor beta receptor 1)
- LOC102724023 (glutamine amidotransferase class 1 domain containing 3B)
- ELL2 (elongation factor for RNA polymerase II 2)
- ANXA2 (annexin A2)
- ZBTB38 (zinc finger and BTB domain containing 38)
- NCOA7 (nuclear receptor coactivator 7)
- EEF1A1 (eukaryotic translation elongation factor 1 alpha 1)
- INHBA (inhibin subunit beta A)
- CANX (calnexin)
- B2M (beta-2-microglobulin)
- DDIT4 (DNA damage inducible transcript 4)
- SQSTM1 (sequestosome 1)
- RPL26 (ribosomal protein L26)
- SET (SET nuclear proto-oncogene)
- OGA (O-GlcNAcase)
- HNRNPA1 (heterogeneous nuclear ribonucleoprotein A1)
- SLC2A3 (solute carrier family 2 member 3)
- TFPI2 (tissue factor pathway inhibitor 2)
- DGKD (diacylglycerol kinase delta)
- ABL2 (ABL proto-oncogene 2, non-receptor tyrosine kinase)
- YWHAE (tyrosine 3-monooxygenase/tryptophan 5-monooxygenase activation protein epsilon)
- PDIA4 (protein disulfide isomerase family A member 4)
- VDAC1 (voltage dependent anion channel 1)
- SAMD4A (sterile alpha motif domain containing 4A)
- ZC3H11A (zinc finger CCCH-type containing 11A)
- RPS4X (ribosomal protein S4 X-linked)
- RPS27A (ribosomal protein S27a)
- ARL6IP1 (ARL6 interacting reticulophagy regulator 1)
- TPI1 (triosephosphate isomerase 1)
- NRCAM (neuronal cell adhesion molecule)
- IFIH1 (interferon induced with helicase C domain 1)
- RPL19 (ribosomal protein L19)
- NFE2L1 (NFE2 like bZIP transcription factor 1)
- KDM3A (lysine demethylase 3A)
- BLTP2 (bridge-like lipid transfer protein family member 2)
- IFIT2 (interferon induced protein with tetratricopeptide repeats 2)
- RPL4 (ribosomal protein L4)
- LAMC1 (laminin subunit gamma 1)
- PPP1R15A (protein phosphatase 1 regulatory subunit 15A)
- SPAG9 (sperm associated antigen 9)
- BDNF (brain derived neurotrophic factor)
- YWHAZ (tyrosine 3-monooxygenase/tryptophan 5-monooxygenase activation protein zeta)
- CDK6 (cyclin dependent kinase 6)
- DCBLD2 (discoidin, CUB and LCCL domain containing 2)
- HNRNPH1 (heterogeneous nuclear ribonucleoprotein H1)
- FTH1 (ferritin heavy chain 1)
- DDX3Y (DEAD-box helicase 3 Y-linked)
- NQO1 (NAD(P)H quinone dehydrogenase 1)
- MT2A (metallothionein 2A)
- ANXA1 (annexin A1)
- NEK7 (NIMA related kinase 7)
- ZEB2 (zinc finger E-box binding homeobox 2)
- KPNB1 (karyopherin subunit beta 1)
- LOC112694756 (uncharaterized LOC112694756)
- TMSB4X (thymosin beta 4 X-linked)
- FTL (ferritin light chain)
- RPL7 (ribosomal protein L7)

Decreased expression (100):
- NALF1 (NALCN channel auxiliary factor 1)
- AGAP1 (ArfGAP with GTPase domain, ankyrin repeat and PH domain 1)
- PDE4D (phosphodiesterase 4D)
- ADAMTS6 (ADAM metallopeptidase with thrombospondin type 1 motif 6)
- PLCB1 (phospholipase C beta 1)
- PDE3A (phosphodiesterase 3A)
- IMMP2L (inner mitochondrial membrane peptidase subunit 2)
- EFNA5 (ephrin A5)
- AUTS2 (activator of transcription and developmental regulator AUTS2)
- SMYD3 (SET and MYND domain containing 3)
- CDH13 (cadherin 13)
- RAD51B (RAD51 paralog B)
- TTC28 (tetratricopeptide repeat domain 28)
- PTPN12 (protein tyrosine phosphatase non-receptor type 12)
- LAMA5 (laminin subunit alpha 5)
- RPS6 (ribosomal protein S6)
- DPP10 (dipeptidyl peptidase like 10)
- FNDC3B (fibronectin type III domain containing 3B)
- TMSB10 (thymosin beta 10)
- GBE1 (1,4-alpha-glucan branching enzyme 1)
- MAML3 (mastermind like transcriptional coactivator 3)
- NCKAP5 (NCK associated protein 5)
- MCL1 (MCL1 apoptosis regulator, BCL2 family member)
- CD55 (CD55 molecule (Cromer blood group))
- BABAM2 (BRISC and BRCA1 A complex member 2)
- ADGRD1 (adhesion G protein-coupled receptor D1)
- PTPRM (protein tyrosine phosphatase receptor type M)
- CTNND2 (catenin delta 2)
- DHRSX (dehydrogenase/reductase X-linked)
- CUX1 (cut like homeobox 1)
- BCAS3 (BCAS3 microtubule associated cell migration factor)
- ASH1L (ASH1 like histone lysine methyltransferase)
- RBMS3 (RNA binding motif single stranded interacting protein 3)
- RPS23 (ribosomal protein S23)
- PRKN (parkin RBR E3 ubiquitin protein ligase)
- EXOC4 (exocyst complex component 4)
- PDE10A (phosphodiesterase 10A)
- TENM3 (teneurin transmembrane protein 3)
- IGFBP3 (insulin like growth factor binding protein 3)
- SMOC1 (SPARC related modular calcium binding 1)
- CADM2 (cell adhesion molecule 2)
- PTEN (phosphatase and tensin homolog)
- DENND1A (DENN domain containing 1A)
- MKLN1 (muskelin 1)
- LAMB1 (laminin subunit beta 1)
- COL4A6 (collagen type IV alpha 6 chain)
- RPS19 (ribosomal protein S19)
- HDAC4 (histone deacetylase 4)
- P4HB (prolyl 4-hydroxylase subunit beta)
- RANBP17 (RAN binding protein 17)
- MDM2 (MDM2 proto-oncogene)
- RBPJ (recombination signal binding protein for immunoglobulin kappa J region)
- THSD4 (thrombospondin type 1 domain containing 4)
- MTHFD1L (methylenetetrahydrofolate dehydrogenase (NADP+ dependent) 1 like)
- ZNF638 (zinc finger protein 638)
- DIAPH2 (diaphanous related formin 2)
- GAPDH (glyceraldehyde-3-phosphate dehydrogenase)
- TMEM165 (transmembrane protein 165)
- GABRE (gamma-aminobutyric acid type A receptor subunit epsilon)
- FBXO11 (F-box protein 11)
- RPS21 (ribosomal protein S21)
- PCDH15 (protocadherin related 15)
- N4BP2L2 (NEDD4 binding protein 2 like 2)
- PITPNC1 (phosphatidylinositol transfer protein cytoplasmic 1)
- LIMCH1 (LIM and calponin homology domains 1)
- ATRX (ATRX chromatin remodeler)
- ZBTB20 (zinc finger and BTB domain containing 20)
- SDK1 (sidekick cell adhesion molecule 1)
- ZCCHC7 (zinc finger CCHC-type containing 7)
- SHANK2 (SH3 and multiple ankyrin repeat domains 2)
- HNRNPU (heterogeneous nuclear ribonucleoprotein U)
- GRB10 (growth factor receptor bound protein 10)
- LSAMP (limbic system associated membrane protein)
- ASTN2 (astrotactin 2)
- SOX6 (SRY-box transcription factor 6)
- PHLDA1 (pleckstrin homology like domain family A member 1)
- ASCC3 (activating signal cointegrator 1 complex subunit 3)
- JMJD1C (jumonji domain containing 1C)
- CNOT2 (CCR4-NOT transcription complex subunit 2)
- RPS11 (ribosomal protein S11)
- MAP4K4 (mitogen-activated protein kinase kinase kinase kinase 4)
- ZNF207 (zinc finger protein 207)
- MAP3K20 (mitogen-activated protein kinase kinase kinase 20)
- ZFHX3 (zinc finger homeobox 3)
- PRKCA (protein kinase C alpha)
- RPL34 (ribosomal protein L34)
- PFN1 (profilin 1)
- SCARB1 (scavenger receptor class B member 1)
- PSD3 (pleckstrin and Sec7 domain containing 3)
- SCD (stearoyl-CoA desaturase)
- GPC6 (glypican 6)
- SRPK2 (SRSF protein kinase 2)
- SEMA3A (semaphorin 3A)
- KMT2E (lysine methyltransferase 2E (inactive))
- ARB2A (ARB2 cotranscriptional regulator A)
- KDM4C (lysine demethylase 4C)
- PUM2 (pumilio RNA binding family member 2)
- ATP2B1 (ATPase plasma membrane Ca2+ transporting 1)
- NEDD4L (NEDD4 like E3 ubiquitin protein ligase)
- FSTL4 (follistatin like 4)
